Organism: Mus musculus
Source: Enrichr library RNAseq Automatic GEO Signatures Mouse
Set type: genes differentially expressed between conditions of a GEO RNA-seq study

Up-regulated or higher (250):
2610318N02Rik, 4930579G24Rik, Acot7, Adap1, Ahcy, Alyref, Anp32b, Anxa2, Ap1s1, Arhgap11a, Arhgap19, Asf1b, Aspm, Atad2, Rad54l, Aurka, Aurkb, Bard1, Bcat1, Birc5, Brca1, Brip1, Bub1, Bub1b, Capg,
Casp3, Ccdc50, Ccna2, Ccnb1, Ccnb2, Ccne1, Ccnf, Cd22, Cdc20, Cdc45, Cdc6, Cdca2, Cdca3, Cdca5, Cdca7, Cdca8, Cdk1, Cdk2, Cdk2ap1, Cdkn2c, Cenpa, Cenpe, Cenpf, Cenph, Cenpi,
Cenpl, Cenpm, Cenpn, Cep55, Chaf1a, Chaf1b, Chek1, Chst2, Chtf18, Cip2a, Ckap2, Ckap2l, Cks1b, Cks2, Clspn, Dbf4, Dck, Ddx1, Depdc1a, Cit, Dhfr, Diaph3, Dlgap5, Dna2, Dnmt1,
Dsn1, Dtl, Dut, E2f1, E2f2, E2f8, Ect2, Eme1, Endod1, Espl1, Exo1, Ezh2, Fanci, Fbxo5, Fen1, Fhl2, Fignl1, Foxm1, Gapdh, Gen1, Gins2, Gm13237, Got2, Gpr55, Gtf3c5,
Gtse1, H2ax, Hat1, Haus4, Hells, Hirip3, Hmgb2, Hmgb3, Hmgn2, Hmmr, Hnrnpll, Incenp, Irf4, Irf8, Itgb1, Izumo1r, Kif11, Kif14, Kif15, Kif18b, Kif20a, Kif22, Kif23, Kif2c, Kif4,
Kifc1, Knl1, Knstrn, Kntc1, Kpna2, Lag3, Lgals1, Lig1, Lmnb1, Mad2l1, Marcksl1, Mcm10, Mcm2, Mcm3, Mcm4, Mcm5, Mcm6, Mcm7, Melk, Mki67, Mms22l, Mns1, Mtbp, Mtch1, Mthfd2,
Mxd3, Myb, Mybl2, Nasp, Ncapd2, Ncapg, Ncapg2, Ncaph, Ndc80, Neil3, Nek2, Nsd2, Nuf2, Nup85, Nusap1, Pals2, Pask, Pclaf, Pcna, Pdcd1, Pgam1, Phf19, Phgdh, Pimreg, Plk1,
Plk4, Pmf1, Poc1a, Pola1, Pola2, Pold3, Pole, Rpa2, Ppil1, Prc1, Prelid3b, Prim1, Prim2, Prr11, Psat1, Ptms, Rad51ap1, Rbbp8, Rcc1, Rfc2, Rfc4, Rfc5, Rfwd3, Rilpl2, Rnaseh2b,
Rrm1, Rrm2, Sapcd2, Serpinb6b, Sgo1, Shcbp1, Ska3, Slamf6, Slbp, Slc43a3, Smc2, Spag5, Spc24, Spc25, Spdl1, Stk39, Stmn1, Sypl1, Tacc3, Tcf19, Tdp1, Tedc1, Tfdp1, Ticrr, Timeless,
Tipin, Tk1, Tmem154, Tmpo, Top2a, Tpi1, Tpx2, Traip, Trip13, Ttf2, Tuba1b, Tubg1, Txn1, Tyms, Ube2c, Ube2s, Uhrf1, Umps, Wdhd1, Wdr62, Rad51, Ybx3, Zbtb32, Zdhhc2, Zwilch

Down-regulated or lower (250):
Abca1, Ccr9, Acss2, Actn2, Acvr1b, Adrb2, Afap1, Akt3, Amigo2, Apol7e, Arhgap5, Arhgef11, Arl4c, Arrb1, Ash1l, Atg14, Atn1, Atp1b1, Atxn1l, AW011738, Bach1, Bach2, Bbc3, BC106179, Bcl2,
Brd10, Brwd1, Btbd19, Btg1, Card6, Castor2, Ccnd2, Ccpg1, Cd274, Cd40lg, Cd7, Chd2, Chd6, Chst15, Cnn3, Cnr2, Coro2a, Crebbp, Crebl2, Crebrf, Cxxc5, Cyp4f13, Dcun1d3, Ddx60, Dennd4c,
Dse, Dyrk2, Eeig1, Ehd1, Enc1, Etv3, Exosc6, F2rl1, Fam168a, Fam241a, Fbxl20, Fbxo32, Filip1l, Foxj2, Frmd4a, Fry, Fyco1, Gbp2, Gbp7, Gbp9, Gid4, Gm11346, Gm14519, Gm15280, Gm45062,
Gns, Gpr146, Gprasp1, Gvin4, Hdac4, Hid1, Hs3st3b1, Hvcn1, Ifit1bl1, Ifngr1, Ifngr2, Igfbp4, Ighd, Il18r1, Il27ra, Il6ra, Il7r, Insr, Iqsec1, Itgae, Itpr1, Jaml, Jmy, Kat6b, Kcna2,
Kcnc1, Kctd12, Kdm4b, Kdm5b, Kdm7a, Klf3, Klhdc1, Kmt2c, Ldlrap1, Lef1, Lfng, Lpar6, Lpin1, Lpp, Lrch3, Lrig2, Lrp6, Lrrc75b, Malt1, Maml3, Man2a2, Map3k14, Marveld1, Matk, Med13l,
Mfhas1, Mgat4a, Mideas, Mims2, Mtss1, Mturn, Mylip, Ncf1, Nhlrc3, Nr1d2, Paqr7, Patj, Pced1b, Pcmtd1, Pcmtd2, Pde4b, Pde4d, Pdlim4, Pea15a, Peli1, Ggt1, Pik3ip1, Pitpnc1, Pja1, Plcxd2,
Plekha1, Plekha6, Plekho1, Pltp, Pmepa1, Pnpla7, Prag1, Prf1, Pkd1, Ptk2, Pttg1ip, Rab6b, Rabac1, Ranbp6, Rapgef4, Rara, Rarg, Rbms2, Rc3h2, Resf1, Rflnb, Rgmb, Rictor, Rnf111, Rnf122,
Rnf130, Rnf167, Rnf213, RP24-560O24.2, Rreb1, Rrm2b, S1pr1, Satb1, Scart2, Scml4, Sema4b, Sema4f, Sfxn3, Sgk1, Sgms1, Sgsh, Sh3bp5, Sh3pxd2a, Siah1a, Slc12a7, Slc16a5, Slc17a9, Slc25a36, Slc49a4, Slco3a1,
Slfn5, Slfn8, Smad5, Smad7, Smarca2, Smurf1, Smurf2, Socs5, Spop, Ssbp2, Ssh2, Stx2, Susd6, Taok1, Tasor2, Tcp11l2, Tdrp, Tent5a, Tgfbr2, Tgtp1, Timp2, Tle1, Tmem123, Tmx4, Tnfrsf22,
Tnrc6b, Treml2, Trib2, Trim65, Trio, Ttc28, Ttyh3, Txnip, Usp28, Vipr1, Vopp1, Vsir, Xkrx, Zbtb20, Zbtb4, Zfp292, Zfp318, Zfp354c, Zfp652, Zfp799, Zfp831, Zhx2, Znrf3, Zscan26, Zswim6

Set: Tolerogenic Lymphocytes Erythrocyte-Targeted Antigen GSE98590 2
Study: GSE98590
